# NEK6

Organism: Homo sapiens
Source: Harmonizome dataset CM4AI KOLF21J CRISPRi Gene Perturbation Atlas
Set type: gene perturbation
Association: gene-gene perturbation associations by differential expression of gene A following perturbation of gene B
Measurement: gene expression by RNA-seq

NIMA-related kinase 6. The protein encoded by this gene is a kinase required for progression through the metaphase portion of mitosis. Inhibition of the encoded protein can lead to apoptosis. This protein also can enhance tumorigenesis by suppressing tumor cell senescence. Several transcript variants encoding a few different isoforms have been found for this gene. [provided by RefSeq, Oct 2011] (NCBI Entrez Gene Database, 10783)

Increased expression (221):
SOX1, SIRPB2, PRL, COL8A2, SLC30A2, SLC30A4, ASPA, SPINT3, TNIP3, SLC9C2, UBE2U, OSGIN1, HES5, MYBPHL, DNAJC5G, SLC5A7, SCG2, IGFL4, CELF3, PPBP, SCGB3A1, NXPH4, MBLAC1, NRROS, C3orf22,
ARRDC5, ARSH, TRPC7, PCDHGA12, PITX1, C16orf54, AMPD1, LKAAEAR1, IRX4, CHRDL2, CLNK, LOC102724877, ZNF804B, TTLL8, MEIKIN, TRIM40, S100A5, BFSP2, CAPS, ASGR2, C2orf78, MYL4, ABCA4, RP1, UPK3A,
SPMIP7, SMIM38, H2AL3, MYOCOS, H3-5, SEPTIN14, CES4A, HAO2, MT3, ROPN1B, MGAT4D, PLPP4, H2BW2, CIMIP4, TEX53, LITAFD, REELD1, H3C13, H4C12, H3C14, EZHIP, ACP4, CLEC20A, DNAAF1, TMPRSS3,
ZNF705A, MTNR1B, PCDHA8, PCDHA7, ACOT4, LIPJ, PVRIG, RAET1G, SLC22A10, SLC22A14, KLHL35, OVOL3, TLR4, SYT15, LTK, MYO18B, WNT9B, PNPLA1, LRRC72, GLIPR1L2, PRR18, KLRF1, PGC, PLVAP, KRT40,
TSNAXIP1, NIPAL4, TMED6, RSPH10B, APBB1IP, NUPR1, MUC19, ALOXE3, KCNN4, ISL1, MOS, PLET1, DNAJB13, CLIC3, SHOX2, CDC20B, HSD17B13, BTNL9, CXCR6, QNG1, KLF2, CHI3L1, HOPX, P2RX1, ATP10B,
CSF1R, ROS1, IGIP, ERVV-2, IL21, SMPD3, MB, SLC36A2, PENK, NT5C1B, SFRP4, EGR2, CHIT1, PTPN20, PTPN22, TAPBPL, TF, TH, TP63, PHOX2A, KCNK15, FOXP3, FGF17, DEFB134, MT1M,
NUTM2A, PLGLB2, ACKR2, TBC1D26, KCNJ15, FGF6, AHSG, TGM6, AGBL4, RNF148, TMEM45B, IL10RA, BIN2, PTCRA, KMO, OR13A1, PALMD, PCDHGB4, APOB, ALAS2, LRRC32, CYBB, OR1B1, TCF21, PDE10A,
CHRNA4, ATG10, UAP1L1, UBXN8, ASB16, ZNF771, XKR9, OSER1, DCTN5, SMCO4, UBXN10, AEBP1, PRNP, EFCAB11, TMEM98, EVL, FEN1, RNF145, ASAH2, HLA-A, CAMSAP1, RHBDD3, GHR, GRIN1, ZNF680,
KLK7, C13orf42, MCFD2, FGF16, CHMP3, MDP1, ZNF609, STXBP1, TRMT44, BUD23, MAP7D3, CTNNA2, CNBD2, DIDO1, RELB, SUPV3L1, LTC4S, SNU13, TSEN15, SUZ12, WASHC4

Decreased expression (117):
- GGTA1 (glycoprotein alpha-galactosyltransferase 1 (inactive))
- TDRD1 (tudor domain containing 1)
- MOGAT3 (monoacylglycerol O-acyltransferase 3)
- KCNIP3 (potassium voltage-gated channel interacting protein 3)
- ADH6 (alcohol dehydrogenase 6 (class V))
- NWD2 (NACHT and WD repeat domain containing 2)
- VPREB3 (V-set pre-B cell surrogate light chain 3)
- GPBAR1 (G protein-coupled bile acid receptor 1)
- DAND5 (DAN domain BMP antagonist family member 5)
- SUN3 (Sad1 and UNC84 domain containing 3)
- ALOX15B (arachidonate 15-lipoxygenase type B)
- PKLR (pyruvate kinase L/R)
- NPIPB15 (nuclear pore complex interacting protein family member B15)
- TRPV2 (transient receptor potential cation channel subfamily V member 2)
- LBP (lipopolysaccharide binding protein)
- C6orf58 (chromosome 6 open reading frame 58)
- BDKRB2 (bradykinin receptor B2)
- ABO (ABO, alpha 1-3-N-acetylgalactosaminyltransferase and alpha 1-3-galactosyltransferase)
- PARVG (parvin gamma)
- CNTFR (ciliary neurotrophic factor receptor)
- MSX1 (msh homeobox 1)
- CATSPER4 (cation channel sperm associated 4)
- LTBP3 (latent transforming growth factor beta binding protein 3)
- ZNG1C (Zn regulated GTPase metalloprotein activator 1C)
- BTN3A3 (butyrophilin subfamily 3 member A3)
- KLRD1 (killer cell lectin like receptor D1)
- HES3 (hes family bHLH transcription factor 3)
- BMP8B (bone morphogenetic protein 8b)
- NPPA (natriuretic peptide A)
- WNT7B (Wnt family member 7B)
- OR2F1 (olfactory receptor family 2 subfamily F member 1)
- KCNAB3 (potassium voltage-gated channel subfamily A regulatory beta subunit 3)
- ZNF547 (zinc finger protein 547)
- FAM222A (family with sequence similarity 222 member A)
- BEAN1 (brain expressed associated with NEDD4 1)
- MYO15A (myosin XVA)
- RNF112 (ring finger protein 112)
- FAM151A (family with sequence similarity 151 member A)
- PINK1 (PTEN induced kinase 1)
- ZNF658 (zinc finger protein 658)
- PNMA6A (PNMA family member 6A)
- GLYCTK (glycerate kinase)
- MANSC1 (MANSC domain containing 1)
- ATP4A (ATPase H+/K+ transporting subunit alpha)
- TUBA8 (tubulin alpha 8)
- TECTA (tectorin alpha)
- PPARA (peroxisome proliferator activated receptor alpha)
- BOD1L1 (biorientation of chromosomes in cell division 1 like 1)
- CYP27A1 (cytochrome P450 family 27 subfamily A member 1)
- MROH8 (maestro heat like repeat family member 8)
- C2orf76 (chromosome 2 open reading frame 76)
- SHMT1 (serine hydroxymethyltransferase 1)
- RAB3B (RAB3B, member RAS oncogene family)
- B4GALT5 (beta-1,4-galactosyltransferase 5)
- RBFA (ribosome binding factor A)
- ZNF85 (zinc finger protein 85)
- GALNTL6 (polypeptide N-acetylgalactosaminyltransferase like 6)
- RUSC1 (RUN and SH3 domain containing 1)
- SCRG1 (stimulator of chondrogenesis 1)
- SLC5A11 (solute carrier family 5 member 11)
- COL21A1 (collagen type XXI alpha 1 chain)
- SLC15A3 (solute carrier family 15 member 3)
- SHTN1 (shootin 1)
- DUSP26 (dual specificity phosphatase 26)
- PDE6D (phosphodiesterase 6D)
- HFE (homeostatic iron regulator)
- ELOVL5 (ELOVL fatty acid elongase 5)
- PEX19 (peroxisomal biogenesis factor 19)
- SELENOF (selenoprotein F)
- MBTPS1 (membrane bound transcription factor peptidase, site 1)
- WNK4 (WNK lysine deficient protein kinase 4)
- CAND1 (cullin associated and neddylation dissociated 1)
- MAP6 (microtubule associated protein 6)
- RGPD2 (RANBP2 like and GRIP domain containing 2)
- IL4I1 (interleukin 4 induced 1)
- POLR1C (RNA polymerase I and III subunit C)
- ANKRD18B (ankyrin repeat domain 18B)
- AQP5 (aquaporin 5)
- EIF3CL (eukaryotic translation initiation factor 3 subunit C like)
- HDAC11 (histone deacetylase 11)
- CES3 (carboxylesterase 3)
- PCDHA9 (protocadherin alpha 9)
- ZDHHC20 (zDHHC palmitoyltransferase 20)
- ELL (elongation factor for RNA polymerase II)
- CPNE3 (copine 3)
- RPRD1B (regulation of nuclear pre-mRNA domain containing 1B)
- B3GNT2 (UDP-GlcNAc:betaGal beta-1,3-N-acetylglucosaminyltransferase 2)
- SOCS4 (suppressor of cytokine signaling 4)
- EMILIN3 (elastin microfibril interfacer 3)
- PTAFR (platelet activating factor receptor)
- SCARA3 (scavenger receptor class A member 3)
- TAF1B (TATA-box binding protein associated factor, RNA polymerase I subunit B)
- ZNF608 (zinc finger protein 608)
- BLVRB (biliverdin reductase B)
- CCDC43 (coiled-coil domain containing 43)
- ATP2A3 (ATPase sarcoplasmic/endoplasmic reticulum Ca2+ transporting 3)
- HS3ST1 (heparan sulfate-glucosamine 3-sulfotransferase 1)
- PICK1 (protein interacting with PRKCA 1)
- PRDX1 (peroxiredoxin 1)
- PTER (phosphotriesterase related)
- TAS2R20 (taste 2 receptor member 20)
- MIB2 (MIB E3 ubiquitin protein ligase 2)
- OLA1 (Obg like ATPase 1)
- SRSF12 (serine and arginine rich splicing factor 12)
- PRPF18 (pre-mRNA processing factor 18)
- SIGIRR (single Ig and TIR domain containing)
- RPL7A (ribosomal protein L7a)
- IFNGR1 (interferon gamma receptor 1)
- LACTB2 (lactamase beta 2)
- DHRS4L2 (dehydrogenase/reductase 4 like 2)
- CORO1C (coronin 1C)
- SS18 (SS18 subunit of BAF chromatin remodeling complex)
- TAF7 (TATA-box binding protein associated factor 7)
- CNTNAP2 (contactin associated protein 2)
- DEPDC1B (DEP domain containing 1B)
- ZBTB1 (zinc finger and BTB domain containing 1)
- ZRANB1 (zinc finger RANBP2-type containing 1)
